Organism: Homo sapiens
Source: Harmonizome dataset CMAP Signatures of Differentially Expressed Genes for Small Molecules
Set type: small molecule perturbation
Association: gene-small molecule associations by differential expression of gene following small molecule perturbation
Measurement: gene expression by microarray

Increased expression (97):
MAGEA5P, CRP, CBL, BET1L, RGS4, IL17RB, THBD, ZNF74, THEMIS2, SDS, FLI1, SPN, CADM3, GRIA1, LIMD2, PRDM1, OR12D2, BCL11B, ADCY9, SH3BP2, NCF4, OPRPN, GAS2, CCDC121, TNFRSF11B,
HOXC10, XIAP, PTN, CEACAM7, PTCRA, SPON1, TLK1, ZNF334, NACAD, FCMR, DLX4, MEFV, OR1G1, ACVR1B, UTP14A, ZNF24, ZNF609, TENT5C, PIP5K1A, A1CF, CHRNB2, CFH, FBXO21, IFT122, USP46,
NPC1, ABCG4, EPAS1, MINAR1, ATP6V1G2, MMP24, PIK3IP1, UGT2B28, ATAD5, C3, PPIL2, LOC390998, PRELID3A, WAS, LMNB1, SNAPC4, XDH, KLF3, SOS2, DENND2A, CORO1A, ADARB1, RBMS2, ASAP3, FHIT,
PARP6, BTG2, SLC2A1, FBXL15, ARHGEF17, APOE, COBL, POLR1F, C1orf54, GREM1, FASLG, G3BP1, ICOSLG, ALK, PCDH9, CADM4, FN1, PHLDB1, SULT2B1, ZNF280B, MTCP1, KRT17

Decreased expression (96):
- ABCA7 (ATP binding cassette subfamily A member 7)
- BTBD2 (BTB domain containing 2)
- BTC (betacellulin)
- CAPN5 (calpain 5)
- CDKL3 (cyclin dependent kinase like 3)
- CDKN2D (cyclin dependent kinase inhibitor 2D)
- CDON (cell adhesion associated, oncogene regulated)
- CENPT (centromere protein T)
- CHST11 (carbohydrate sulfotransferase 11)
- CMKLR2 (chemerin chemokine-like receptor 2)
- CORT (cortistatin)
- CST1 (cystatin SN)
- DDN (dendrin)
- DFFB (DNA fragmentation factor subunit beta)
- DLK2 (delta like non-canonical Notch ligand 2)
- DNAH17 (dynein axonemal heavy chain 17)
- DRC4 (dynein regulatory complex subunit 4)
- ELOA2 (elongin A2)
- ELP6 (elongator acetyltransferase complex subunit 6)
- FA2H (fatty acid 2-hydroxylase)
- FLJ21369
- GINS4 (GINS complex subunit 4)
- GLS2 (glutaminase 2)
- GUSBP3 (GUSB pseudogene 3)
- H2AC15 (H2A clustered histone 15)
- HSPA2 (heat shock protein family A (Hsp70) member 2)
- IL7R (interleukin 7 receptor)
- IPO8 (importin 8)
- ITPKC (inositol-trisphosphate 3-kinase C)
- LAMC3 (laminin subunit gamma 3)
- LAX1 (lymphocyte transmembrane adaptor 1)
- LRRC37A3 (leucine rich repeat containing 37 member A3)
- LRRK1 (leucine rich repeat kinase 1)
- LSM14B (LSM family member 14B)
- MICAL1 (microtubule associated monooxygenase, calponin and LIM domain containing 1)
- MICALL2 (MICAL like 2)
- MOGS (mannosyl-oligosaccharide glucosidase)
- MON1B (MON1 vesicular trafficking associated B)
- MX1 (MX dynamin like GTPase 1)
- MXD3 (MAX dimerization protein 3)
- MYOZ3 (myozenin 3)
- NAG18
- NFKBIL1 (NFKB inhibitor like 1)
- NOL12 (nucleolar protein 12)
- NT5M (5',3'-nucleotidase, mitochondrial)
- NUDT2 (nudix hydrolase 2)
- OPA3 (outer mitochondrial membrane lipid metabolism regulator OPA3)
- PAFAH2 (platelet activating factor acetylhydrolase 2)
- PDE6B (phosphodiesterase 6B)
- PLXNB3 (plexin B3)
- POM121 (POM121 transmembrane nucleoporin)
- POR (cytochrome p450 oxidoreductase)
- PRB3 (proline rich protein BstNI subfamily 3)
- PRR15L (proline rich 15 like)
- PRSS8 (serine protease 8)
- PWAR5 (Prader Willi/Angelman region RNA 5)
- RAB4B (RAB4B, member RAS oncogene family)
- RAD54L2 (RAD54 like 2)
- REM1 (RRAD and GEM like GTPase 1)
- RGP1 (RGP1 partner of RAB6A GEF complex)
- RGS17 (regulator of G protein signaling 17)
- RNF39 (ring finger protein 39)
- RNPEPL1 (arginyl aminopeptidase like 1)
- RPGRIP1L (RPGRIP1 like)
- SCIN (scinderin)
- SEMA4D (semaphorin 4D)
- SIX3 (SIX homeobox 3)
- SLC16A6 (solute carrier family 16 member 6)
- SLC37A1 (solute carrier family 37 member 1)
- SNAPC2 (small nuclear RNA activating complex polypeptide 2)
- STAG3L4 (STAG3 cohesin complex component like 4 (pseudogene))
- TAOK1 (TAO kinase 1)
- THRAP3 (thyroid hormone receptor associated protein 3)
- TIMM50 (translocase of inner mitochondrial membrane 50)
- TLN1 (talin 1)
- TMCC2 (transmembrane and coiled-coil domain family 2)
- TRAPPC14 (trafficking protein particle complex subunit 14)
- TRIM16 (tripartite motif containing 16)
- TRMT9B (tRNA methyltransferase 9B (putative))
- TSKU (tsukushi, small leucine rich proteoglycan)
- TUBA3C (tubulin alpha 3c)
- UNC119 (unc-119 lipid binding chaperone)
- VWA1 (von Willebrand factor A domain containing 1)
- WDR25 (WD repeat domain 25)
- XYLT2 (xylosyltransferase 2)
- ZBTB22 (zinc finger and BTB domain containing 22)
- ZDHHC14 (zDHHC palmitoyltransferase 14)
- ZNF222 (zinc finger protein 222)
- ZNF286A (zinc finger protein 286A)
- ZNF37BP (zinc finger protein 37B, pseudogene)
- ZNF385D (zinc finger protein 385D)
- ZNF528 (zinc finger protein 528)
- ZNF652 (zinc finger protein 652)
- ZNF667 (zinc finger protein 667)
- ZNF767P (zinc finger family member 767, pseudogene)
- ZNF768 (zinc finger protein 768)

Set: harmaline-6623
